Set: AVA
Species: Homo sapiens
Database: Enrichr library LINCS L1000 Chem Pert Consensus Sigs
Set type: genes differentially expressed after treatment with a drug or compound
Resource: https://maayanlab.cloud/sigcom-lincs/#/Download

Up-regulated or higher (248):
DPEP1, DNAJC15, LYPLA1, PLOD2, RFTN1, VWA1, NDUFB6, HILPDA, EGR3, RPP38, ADI1, RNF38, ADCY1, TGFBI, ARL6IP1, PROM1, THAP12, GBP1, SHROOM2, ALDH3A2, LSM3, RLN2, TMEM168, ARMCX2, CRIP1,
GNAS, GRB14, KRT23, PDGFC, CHI3L2, CEACAM5, TP63, ATP11B, SPINK1, MYBPC1, COL4A6, MACROD1, TSEN2, EAPP, RPS4Y1, POLR2F, EFNA1, ACD, FBXL5, TMPRSS2, SH3GL3, BACH1, CDKN1B, CKS2, CHEK2,
LAMTOR3, CXCL11, TESC, RBX1, CRYZ, GPC3, ACAT2, NDUFB2, EPHB2, NIPSNAP2, SYNDIG1, HNRNPH2, CA3, MAF, SLN, TVP23B, PDLIM5, TMSB15A, AKR1C3, RPL35A, LTF, TLN1, ZSCAN31, TMEM231, NEDD8,
PLAAT4, SLC37A4, HDDC2, RNF128, MLF1, SERPINA1, DLK1, ATP1A2, ZNF423, SNAI2, MYCN, SLC25A46, BLVRA, TSPAN6, HLA-DQA1, GALNT11, CRLF1, METTL5, SPTSSA, PLA2G2A, SSR1, HLA-F, COXFA4, HACD1, PFN2,
TMEM38B, TLR4, GLRX, RPRD1A, CDC37L1, CEACAM1, BTG2, PCNA, ITPKB, BCHE, NNT, MAGEH1, SCD5, GOLT1B, KRAS, UBL5, NDUFA1, BCL11A, ZNF22, KLHL21, ZFP36L2, FGB, HES1, SSBP1, MDK,
FNDC3B, STAP2, SNRPG, HMGN4, VCAN, SMARCA1, PSIP1, DNAJB9, HPF1, ALDH2, GJA1, CCNL1, STAT5B, IGF2BP3, ENO3, NPC2, TBXA2R, SFRP1, CHMP5, ARMCX1, SH3BGRL, PLSCR4, KANK1, EMC7, ZNF107,
SELENOW, AK4, SERPINE2, SMAD4, SELENOF, CYBA, BEX4, LEF1, CFB, RAB40B, PSMD10, AXIN1, KLK11, TXNIP, AGL, PSMB3, SERPINA3, TDO2, COX7A2, HLA-C, GGH, KDM5D, ANKRD46, COLEC12, MYH10,
APOA2, PDLIM3, SLC25A14, PHACTR2, LDHB, SMAD7, KLHL23, PCP4, HERPUD1, PLSCR1, GSTA1, CTBS, ACTC1, STK38L, TMOD1, ZDHHC6, FKBP3, PIEZO2, PDZRN3, TRIM22, COA3, CXCL10, MAT2B, GALNT1, GSTO1,
PLIN2, UBQLN2, COCH, CIAO2B, EPHA3, PHYH, QPCT, HP, HMGCS2, PTPRF, NMU, DPYSL3, SERPIND1, PRELID3B, COX7A1, ANXA10, PTP4A3, MRPS16, ADM, SLC14A1, DOK5, TMEM47, SPAG7, MRPL13, MOB4,
PRUNE2, VSNL1, EIF1AY, FZD5, LXN, CGRRF1, SHB, SELENOP, WWTR1, HTRA1, CSRP2, PSMA2, MN1, SGCB, HSBP1, TMEM123, SPP1, GPRASP1, ZBTB18, TMEM14B, DMD, POLE2, CCL20

Down-regulated or lower (247):
ABCC5, ACKR1, ACOT7, ADAT1, ADGRG2, ADIRF, AGR2, AHCY, AKAP8, AMOTL2, ANPEP, APBB2, ARHGAP29, ASNS, ASS1, ATP6V1B2, BASP1, BIK, BIRC3, BRD4, BRINP1, BRINP3, BST2, C1QA, C1QB,
C2CD2, C2CD5, CALB2, CANT1, CAPN2, CAV1, CAV2, CAVIN1, CBS, CCL13, CCL18, CCL4, CCN5, CD163, CD209, CD320, CD40, CDC42SE1, CDC45, CDK19, CEP57, CFD, CHAC1, CIDEC, CLEC3B,
CNTN1, COL6A2, COL9A2, CPA3, CPM, CRABP2, CRIM1, CRISPLD2, CRYBG1, CSRP1, CTSG, CXCL1, CXCL6, CYP26B1, DDIT4, DDX39A, DDX42, DHCR24, DKK1, DLST, DNAJC6, DNPEP, DSTN, EDN3, EIF2D,
EIF5, ESR1, FAIM, FASN, FBP1, FBXO21, FCGR2B, FGFR2, FUT8, GALNT6, GAS6, GNA15, GOT1, GPER1, GPRC5A, GRB7, GZMA, HMGCS1, HOOK2, HSPA9, IFI27, IGFBP2, IL18, IL27RA, INPP4B,
ISLR, ITGA3, ITIH5, ITPR3, JAK1, JPT2, KAZN, KCTD5, KLHDC2, KRT18, KRT6A, KRT7, KRT81, LAMA2, LAMC1, LHFPL6, LIMA1, LOXL2, LPIN1, LRCH4, LRRFIP1, LY6D, MAMLD1, MAP1B, MCOLN1,
MCTP1, MFAP5, MGLL, MMD, MMP12, MMP19, MMP2, MMP7, MREG, MTUS1, MUC4, MXRA5, MYO5A, NBPF10, NCF2, NCF4, NHERF1, NLGN4X, NPDC1, NPRL2, NR2F6, NUP85, NUSAP1, OSBPL10, OSMR,
OSR2, P2RX5, PACSIN2, PAPSS2, PBX3, PCDH9, PDGFRA, PDGFRL, PDPK1, PDZK1IP1, PEG10, PER2, PGAM1, PGGHG, PGLS, PHACTR4, PHLDA1, PI3, PLAC8, PLAT, PLAU, PLAUR, PLK2, PLVAP, PLXNA1,
PLXNB2, PLXND1, PMP22, POU2AF1, PPL, PPP2R5E, PRUNE1, PXDN, RAB13, RAB21, RAB8A, RAC1, RAPGEF5, RHOC, RHOF, RIMS3, RNASE1, RND3, RNF10, RPS6KA2, RRM2, RUNX3, S100A8, S100A9, S100P,
SAMD4A, SCD, SCG2, SCGB2A2, SEC14L1, SEMA3C, SERPINB4, SERPINE1, SFN, SIDT2, SLAMF1, SLC2A5, SLC39A8, SLC75A1, SLCO2B1, SMARCA4, SPINT2, SPON1, STAB1, STC1, STS, SULT1C2, TACC1, TARP, TBC1D31,
TENM3, TENT5A, TFAP2C, TIAM1, TNFRSF21, TNIP1, TPD52, TPM4, TPSAB1, TPSB2, TRIB3, TRIM8, TSPAN1, TSPAN4, U2AF1, UBE2G2, UBE2J1, UBR7, VPS72, VSIG4, WT1, XPNPEP1
